Irinotecan_SW 1088
Homo sapiens, Harmonizome dataset Tahoe Therapeutics Tahoe 100M Perturbation Atlas

Irinotecan perturbation in SW 1088 cell line (Tahoe Therapeutics)

Set type: drug perturbation
Association: gene-drug perturbation associations by differential expression of gene following drug perturbation
Measurement: gene expression by RNA-seq

Increased expression (100):
- COL6A3 (collagen type VI alpha 3 chain)
- IGFBP3 (insulin like growth factor binding protein 3)
- CXCL8 (C-X-C motif chemokine ligand 8)
- GLIS3 (GLIS family zinc finger 3)
- ERRFI1 (ERBB receptor feedback inhibitor 1)
- EXT1 (exostosin glycosyltransferase 1)
- KYNU (kynureninase)
- ITGA2 (integrin subunit alpha 2)
- PLOD2 (procollagen-lysine,2-oxoglutarate 5-dioxygenase 2)
- VEGFC (vascular endothelial growth factor C)
- TGFBI (transforming growth factor beta induced)
- FN1 (fibronectin 1)
- RUNX1 (RUNX family transcription factor 1)
- HMGA2 (high mobility group AT-hook 2)
- CDH13 (cadherin 13)
- COL5A1 (collagen type V alpha 1 chain)
- EGFR (epidermal growth factor receptor)
- HYCC1 (hyccin PI4KA lipid kinase complex subunit 1)
- PRELID2 (PRELI domain containing 2)
- TNS3 (tensin 3)
- CD44 (CD44 molecule (IN blood group))
- LOX (lysyl oxidase)
- ATXN1 (ataxin 1)
- MYH9 (myosin heavy chain 9)
- ROBO1 (roundabout guidance receptor 1)
- DPYD (dihydropyrimidine dehydrogenase)
- PSD3 (pleckstrin and Sec7 domain containing 3)
- TIMP3 (TIMP metallopeptidase inhibitor 3)
- ANO6 (anoctamin 6)
- IL6ST (interleukin 6 cytokine family signal transducer)
- PRSS23 (serine protease 23)
- AHNAK (AHNAK nucleoprotein)
- AGAP1 (ArfGAP with GTPase domain, ankyrin repeat and PH domain 1)
- NAV1 (neuron navigator 1)
- SOD2 (superoxide dismutase 2)
- SERPINE2 (serpin family E member 2)
- ZSWIM6 (zinc finger SWIM-type containing 6)
- RAI14 (retinoic acid induced 14)
- GBE1 (1,4-alpha-glucan branching enzyme 1)
- MAP1B (microtubule associated protein 1B)
- SEMA5A (semaphorin 5A)
- EXOC4 (exocyst complex component 4)
- LIMS1 (LIM zinc finger domain containing 1)
- MACF1 (microtubule actin crosslinking factor 1)
- MAML2 (mastermind like transcriptional coactivator 2)
- FBXL7 (F-box and leucine rich repeat protein 7)
- NRXN3 (neurexin 3)
- AHR (aryl hydrocarbon receptor)
- PRKCA (protein kinase C alpha)
- IMMP2L (inner mitochondrial membrane peptidase subunit 2)
- DNAH11 (dynein axonemal heavy chain 11)
- LAMC1 (laminin subunit gamma 1)
- TRIO (trio Rho guanine nucleotide exchange factor)
- CDK6 (cyclin dependent kinase 6)
- DST (dystonin)
- PDLIM5 (PDZ and LIM domain 5)
- CALD1 (caldesmon 1)
- FNDC3B (fibronectin type III domain containing 3B)
- SMAD3 (SMAD family member 3)
- ELL2 (elongation factor for RNA polymerase II 2)
- LRRFIP1 (LRR binding FLII interacting protein 1)
- WNT5A (Wnt family member 5A)
- NR3C1 (nuclear receptor subfamily 3 group C member 1)
- VCL (vinculin)
- GOLGB1 (golgin B1)
- ENO1 (enolase 1)
- RBMS3 (RNA binding motif single stranded interacting protein 3)
- KMT2C (lysine methyltransferase 2C)
- IL6 (interleukin 6)
- HIVEP2 (HIVEP zinc finger 2)
- SPTBN1 (spectrin beta, non-erythrocytic 1)
- DSCAM (DS cell adhesion molecule)
- MAP4K4 (mitogen-activated protein kinase kinase kinase kinase 4)
- BRIP1 (BRCA1 interacting DNA helicase 1)
- DCBLD2 (discoidin, CUB and LCCL domain containing 2)
- BBS9 (Bardet-Biedl syndrome 9)
- GLS2 (glutaminase 2)
- RERE (arginine-glutamic acid dipeptide repeats)
- PALM2AKAP2 (PALM2 and AKAP2 fusion)
- PPFIBP1 (PPFIB scaffold protein 1)
- ARHGAP24 (Rho GTPase activating protein 24)
- ETS1 (ETS proto-oncogene 1, transcription factor)
- IGFBP7 (insulin like growth factor binding protein 7)
- FNIP1 (folliculin interacting protein 1)
- LOXL2 (lysyl oxidase like 2)
- SEMA3A (semaphorin 3A)
- ZNF638 (zinc finger protein 638)
- DOCK1 (dedicator of cytokinesis 1)
- STC1 (stanniocalcin 1)
- CALU (calumenin)
- MYO9A (myosin IXA)
- GFPT2 (glutamine--fructose-6-phosphate transaminase 2)
- CHD9 (chromodomain helicase DNA binding protein 9)
- MYO10 (myosin X)
- DKK3 (dickkopf Wnt signaling pathway inhibitor 3)
- EFNA5 (ephrin A5)
- ATG7 (autophagy related 7)
- RASAL2 (RAS protein activator like 2)
- TFPI (tissue factor pathway inhibitor)
- TPST1 (tyrosylprotein sulfotransferase 1)

Decreased expression (100):
GAPDH, TMSB10, FTL, MT2A, VIM, SPARC, PTMA, WSB1, NDRG1, RPLP1, S100A6, POLR2A, RPL23, LMNA, S100A9, RPL35A, LOC112694756, H3-3B, PDE10A, MT1X, RPS5, RPS6, EGR1, RPS24, RPS19,
RPS3, RAB1A, HLA-A, HIF1A, NOP58, FOSL1, RACK1, RPS14, PDE4D, PFN1, ERO1A, FLOT1, CSNK1E, POTEF, RPL28, GPC6, SCD, UGCG, CAPZA1, UBE2D2, RPL37A, SPAG9, RPS11, ACTN4, RPL11,
DCAF7, RPS8, WASF2, PCBP2, RAB6A, PABPC1, CELF1, USP36, KDM3A, RPLP2, KHDRBS1, CCNI, TM4SF1, PKM, MATR3, PTN, GNAS, NAV2, EIF1, TNFRSF10B, SLC38A1, RPL38, SNRPB2, CD55, FSCN1,
DDIT4, GOLGA4, SRP54, RPS21, RPL12, TIMP1, PPIB, RPL37, HILPDA, HNRNPD, NALF1, EIF5AL1, RNF216, RPL26, CYB5R3, PDIA3, RPS16, ATP5F1E, SLC2A3, TXNRD1, TIMP2, CHCHD2, ADM, RPN2, HLA-E
